BD-68-ZT55_0.01uM
Homo sapiens, Harmonizome dataset NIBR DRUG-seq U2OS MoA Box Gene Expression Profiles

Dose=0.01uM, Triclosan (Novartis, 5564)

Link: https://pubchem.ncbi.nlm.nih.gov/compound/5564
Set type: drug perturbation
Association: gene-drug perturbation associations by differential expression of gene following drug perturbation
Measurement: gene expression by RNA-seq

Increased expression (19):
- RPS5 (ribosomal protein S5)
- NT5DC2 (5'-nucleotidase domain containing 2)
- COX4I1 (cytochrome c oxidase subunit 4I1)
- RPS15 (ribosomal protein S15)
- LGALS1 (galectin 1)
- RPL18A (ribosomal protein L18a)
- NDUFA11 (NADH:ubiquinone oxidoreductase subunit A11)
- CDC20 (cell division cycle 20)
- POLR2F (RNA polymerase II, I and III subunit F)
- COX5B (cytochrome c oxidase subunit 5B)
- C12orf57 (chromosome 12 open reading frame 57)
- S100A9 (S100 calcium binding protein A9)
- MYL2 (myosin light chain 2)
- TUBB4B (tubulin beta 4B class IVb)
- NDUFS7 (NADH:ubiquinone oxidoreductase core subunit S7)
- USHBP1 (USH1 protein network component harmonin binding protein 1)
- RPL18 (ribosomal protein L18)
- RPL32 (ribosomal protein L32)
- RPS18 (ribosomal protein S18)

Decreased expression (25):
- RND3 (Rho family GTPase 3)
- HBS1L (HBS1 like translational GTPase)
- IL7R (interleukin 7 receptor)
- ERH (ERH mRNA splicing and mitosis factor)
- SFR1 (SWI5 dependent homologous recombination repair protein 1)
- SMIM13 (small integral membrane protein 13)
- HNRNPA2B1 (heterogeneous nuclear ribonucleoprotein A2/B1)
- CDK2AP1 (cyclin dependent kinase 2 associated protein 1)
- PMEPA1 (prostate transmembrane protein, androgen induced 1)
- ZNF787 (zinc finger protein 787)
- RAD54L (RAD54 like)
- BEX4 (brain expressed X-linked 4)
- CAMK2G (calcium/calmodulin dependent protein kinase II gamma)
- UBE2D1 (ubiquitin conjugating enzyme E2 D1)
- COASY (Coenzyme A synthase)
- CNIH4 (cornichon family member 4)
- NUDCD2 (NudC domain containing 2)
- GAR1 (GAR1 ribonucleoprotein)
- ZNF496 (zinc finger protein 496)
- CTDSPL2 (CTD small phosphatase like 2)
- EPHA2 (EPH receptor A2)
- SF1 (splicing factor 1)
- SCAF8 (SR-related CTD associated factor 8)
- GDAP2 (ganglioside induced differentiation associated protein 2)
- CELF1 (CUGBP Elav-like family member 1)
